Set: BC-63-DM76_0.01uM
Species: Homo sapiens
Database: Harmonizome dataset NIBR DRUG-seq U2OS MoA Box Gene Expression Profiles
Description: Dose=0.01uM, Cgs 22745 (Novartis, 6439321)
Link: https://pubchem.ncbi.nlm.nih.gov/compound/6439321
Set type: drug perturbation
Association: gene-drug perturbation associations by differential expression of gene following drug perturbation
Measurement: gene expression by RNA-seq

Decreased expression (1):
- HMGN1 (high mobility group nucleosome binding domain 1)
